# BC-52-NW28_0.1uM

Organism: Homo sapiens
Source: Harmonizome dataset NIBR DRUG-seq U2OS MoA Box Gene Expression Profiles
Set type: drug perturbation
Association: gene-drug perturbation associations by differential expression of gene following drug perturbation
Measurement: gene expression by RNA-seq

Dose=0.1uM, Icmt-IN-1, Isoprenylcysteine Carboxyl Methyltransferase Inhibitors targeting ICMT (Novartis, 53388524)

Increased expression (11):
- RPL18A (ribosomal protein L18a)
- RBM3 (RNA binding motif protein 3)
- CD300LB (CD300 molecule like family member b)
- ABHD14B (abhydrolase domain containing 14B)
- RPL18 (ribosomal protein L18)
- GPS2 (G protein pathway suppressor 2)
- RPL37A (ribosomal protein L37a)
- COX8A (cytochrome c oxidase subunit 8A)
- NDUFA11 (NADH:ubiquinone oxidoreductase subunit A11)
- TNNT1 (troponin T1, slow skeletal type)
- CCT7 (chaperonin containing TCP1 subunit 7)

Link: https://pubchem.ncbi.nlm.nih.gov/compound/53388524
